Gene set: Phalloidin-1 uM in DMSO-Rat-Primary rat hepatocytes-1d
Species: Rattus norvegicus
Database: Enrichr library DrugMatrix
Set type: genes differentially expressed in rat or human cells and tissues after a compound
Resource: https://ntp.niehs.nih.gov/drugmatrix/

Up-regulated or higher (266):
Abcf2 Acaa2 Acadm Acta1 Acta2 Actr10 Adm Adprs Akap17a Alb Aldh3a2 Ankrd13c Anxa2 Aopep Apcs Apoa2 Apoa5 Apoe Araf Arf4 Arl2bp Arl6ip5 Arl8b Armc10 Armcx3
Atp5f1c Atp6ap2 Bag1 Bag2 Bag3 Bag6 Bcap31 Bmp1 Bri3 Bsg Bzw1 C10h5orf15 Calm2 Canx Cav1 Ccn2 Ccng1 Cd63 Cdkn1a Cfl1 Chmp5 Ciao2b Cidea Cipc Cks2
Clic4 Clta Cmpk1 Cnn1 Cnppd1 Commd8 Cops4 Crot Cyp26b1 Cyp2a2 Cyp2e1 Cyp3a23-3a1 Dcakd Ddi2 Ddx21 Ddx27 Ddx42 Degs1 Dennd5a Dgcr6 Dio3 Dpagt1 Dsp Dstn Dus1l
Eef1b2 Eif2s1 Eif2s2 Eif3g Eif5 Ermp1 Esam Ethe1 Fabp1 Fam107b Fam120a Fam32a Fbl Fbxo7 Fermt2 Fhl2 Fkbp1a Flna Gadd45a Glod5 Gnai3 Gpat4 Gpbp1 Gpnmb Grn
Gspt1 Havcr1 Hif1a Hip1r Hmga2 Hnrnpa1 Hnrnpk Hprt1 Htra1 Id3 Ifrd1 Il1rap Ints14 Itgb1 Itih4 Jup Kdelr1 Klc1 Kmt2b Kpna3 Krcc1 Lamp2 Lcn2 Lcp1 Ldhal1
Litaf Lmcd1 Lsm14a Lsm5 Lurap1l Lypla2 Maml3 Map2k1 Map2k5 Med21 Metap1 Mgat3 Mgat4b Micos10 Mrpl28 Mrps35 Msrb1 Myadm Myh9 Nek9 Cbfb Ninj1 Nlgn2 Nop53 Nploc4
Oser1 P4ha2 Pcbp1 Pdcl3 Pdlim1 Pdlim5 Pgam1 Pgrmc2 Pitpna Pitrm1 Plat Plekhb2 Pls3 Ppfibp1 Ppif Ppp1ca Ppp1r14a Ppp2cb Prph Prps1 Prxl2c Psma5 Psma6 Psmb4 Psmc1
Psmc5 Psmd12 Psmd4 Ptpn11 Pts Pttg1ip Rab11fip5 Rab21 Rad23b Ran Rbm8a Resf1 Retsat Rexo2 Rhoa Rhog Rida Rnase4 Rnf10 Rnh1 Rnps1 Rpl23 Rps20 Rraga Rras
Rras2 Rsad2 Rtcb Rybp Sdcbp Sec11a Serpina3c Serpina3m Serpina3n Serping1 Sft2d1 Sft2d2 Skic8 Slc25a3 Slc2a1 Slc38a2 Slc3a2 Smad5 Sms Snrpb Sod2 Sorbs1 Sorbs2 Sparc Sqor
Srsf11 Srsf5 Ssr2 Stat3 Stk38 Stx6 Sult1e1 Tagln Tagln2 Tceal8 Tceal9 Tes Tgm2 Tjp2 Tmbim6 Tmed10 Tmem248 Tmod3 Tnfaip1 Tnfrsf12a Tpm4 Trex1 Trim28 Tspan3 Tuba1b
Tubb4b Uba2 Ube2z UGT1A6 Vmp1 Wdr1 Wdr77 Wfdc2 Xpo1 Ywhag Zfc3h1 Zfp330 Zfp598 Zfp638 Znrf1 Zwint

Down-regulated or lower (334):
A2m, Abcb11, Abcb6, Acaa1b, Acad8, Acadl, Acsl4, Adi1, Adora3, Adss2, Aifm1, Ak3, Akr1a1, Akr1c14, Akr1d1, Akr7a3, Alad, Apoa1, Arhgap8, Atp5mc2, Atp5mc3, Atp5po, Atp6v1a, Atp6v1f, Baat,
Bcas2, Bckdhb, Bola1, Btf3, C13h1orf115, C18h18orf32, C1qbp, C2, C4bpa, C9, Calm3, Carhsp1, Cavin3, Cbs, Ccl6, Ccni, Ccz1, Cd14, Cd302, Cdh1, Cdh17, Cdo1, Cdv3l1, Cebpd, Cfi,
Churc1, Cisd1, Cldn3, Cmc1, Cnp, Cog2, Commd10, Comt, Cops6, Cops9, Copz1, Cp, Cpb2, Cpn1, Cpne3, Creg1, Creld2, Csad, Cth, Ctsc, Cuta, Cxxc5, Cyb5a, Cyp2c22, Cyp2c6,
Cyp4f6, Dalrd3, Ddx6, Dhrs1, Dhrs3, Dnajc15, Dnajc3, Dnase2b, Dpp4, Dusp2, Dusp3, Ebpl, Eci3, Eef2, Egln1, Ei24, Eif3h, Epcam, Ephx1, Erp29, Esd, F5, Fam91a1, Fbxo9, Fcgrt,
Fkbp11, Fth1, Furin, G0s2, Gabarap, Gadd45gip1, Gamt, Gc, Gclc, Gclm, Gda, Gjb1, Gldc, Glul, Glyatl2, Gpx2, Grhpr, Gsta2, Gstm1, Gsta3, Gstp1, Guk1, Gypc, Haao, Hadh, Hao2,
Hmgn1, Hmgn3, Hmox1, Hnrnpm, Hp, Hrg, Hsd17b6, Hspa5, Hspa8, Hspe1, Inpp5f, Irf7, Isyna1, Itih3, Itpa, Jagn1, Jun, Kcna2, Kmt5a, Lage3, Lamp1, Lamtor2, Larp4b, Lhpp, LOC100910973,
LOC120101643, Lsr, Macir, Macroh2a1, Mal2, Manf, Map3k12, Mapk6, Mbd3, Mgat1, Mgmt, Mpc1, Mrfap1, Mrpl17, Mrpl18, Mrps12, Mrps16, Mrps33, Mrps5, Mtarc2, Mtmr11, Mxd4, Naxe, Ndufa5, Ndufaf8,
Ndufb7, Ndufb8, Ndufs7, Nedd4, Nedd8, Nfe2l2, Nipsnap1, Nipsnap3a, Nme2, Nme3, Npc2, Npepl1, Nptxr, Nqo1, Nr1h3, Nr2f6, Nrep, Oas1k, Ola1, Orm1, Osbpl9, Osgin1, P4hb, Pabir1, Pah,
Pbld1, Pdia3, Pdia4, Pecr, Pgap6, Pigr, Pkdcc, Plaat3, Plcg1, Plin3, Pmvk, Pnrc1, Polr2g, Ppa1, Ppp2r1b, Ppp3ca, Prdx1, Psat1, Psma4, Psmb10, Psmb7, Psmd6, Psme1, Psme2, Psmg1,
Ptgr1, Ptpa, Rab17, Rab5if, Rack1, Raly, Rarres2, Rbbp7, Rbp1, Reep6, RGD1561181, RGD1564906, RGD1565157, Rnasek, Rnaset2, Rnf130, Rnls, Rpl10a, Rpl12, Rpl32, Rpl39, Rpl6, Rps10, Rps11, Rps15,
Rps17, Rps19, Rps6, Rpsa, Rrp7a, S100a10, S100a16, Samm50, Sc5d, Sdf2l1, Sec11c, Secisbp2l, Selenbp1, Selenop, Serpina10, Sert1, Shfl, Slc22a1, Slc22a18, Slc25a10, Slc39a4, Slc40a1, Slc4a4, Slpi, Smim14,
Smpd1, Snrpel1, Snx5, Sod1, Spcs3, Spp2, Sptbn1, Srd5a1, Srm, Srrm2, Stard10, Stbd1, Stmp1, Stt3b, Sult1a1, Sumo3, Swi5, Tacr1, Taldo1, Tbca, Tcea3, Tm4sf4, Tmem147, Tmem14c, Tmem176a,
Tmem205, Tmem223, Tmem256, Tmem97, Tomm22, Tprg1l, Tpt1, Trak2, Tram1, Trim27, Triobp, Tst, Ttc13, Txn1, Tyrobp, Ube2l6, Ube2r2, Ubl3, Ubl4a, Ugdh, Uggt1, Ugp2, Ugt2b15, Upb1, Urah,
Usp18, Vdac3, Vkorc1, Vps25, Wdr83os, Xylb, Ypel3, Zfp36l1
